Organism: Homo sapiens
Source: Enrichr library LINCS L1000 Chem Pert
Set type: genes differentially expressed after treatment with a drug or compound
Resource: https://clue.io/

Up-regulated or higher (59):
- TPD52 (tumor protein D52)
- GSTT1 (glutathione S-transferase theta 1)
- VTCN1 (V-set domain containing T cell activation inhibitor 1)
- FOXO4 (forkhead box O4)
- SCNN1A (sodium channel epithelial 1 subunit alpha)
- IFI16 (interferon gamma inducible protein 16)
- SQSTM1 (sequestosome 1)
- LCN2 (lipocalin 2)
- HPGD (15-hydroxyprostaglandin dehydrogenase)
- SRPX (sushi repeat containing protein X-linked)
- MT2A (metallothionein 2A)
- ALOX5AP (arachidonate 5-lipoxygenase activating protein)
- WIPI1 (WD repeat domain, phosphoinositide interacting 1)
- RPS4Y1 (ribosomal protein S4 Y-linked 1)
- GSN (gelsolin)
- SLC35A3 (solute carrier family 35 member A3)
- HSPA1A (heat shock protein family A (Hsp70) member 1A)
- KRT19 (keratin 19)
- MVP (major vault protein)
- GNAI2 (G protein subunit alpha i2)
- CTSC (cathepsin C)
- TNC (tenascin C)
- TUBB2A (tubulin beta 2A class IIa)
- SELENOP (selenoprotein P)
- CP (ceruloplasmin)
- MT1X (metallothionein 1X)
- WDTC1 (WD and tetratricopeptide repeats 1)
- VAT1 (vesicle amine transport 1)
- MT1H (metallothionein 1H)
- CCNG2 (cyclin G2)
- NAV2 (neuron navigator 2)
- VLDLR (very low density lipoprotein receptor)
- DRAP1 (DR1 associated protein 1)
- MT1HL1 (metallothionein 1H like 1)
- PRG2 (proteoglycan 2, pro eosinophil major basic protein)
- SCGB2A2 (secretoglobin family 2A member 2)
- RNASE1 (ribonuclease A family member 1, pancreatic)
- S100A7 (S100 calcium binding protein A7)
- GUSBP3 (GUSB pseudogene 3)
- H1-0 (H1.0 linker histone)
- TNFSF10 (TNF superfamily member 10)
- PDZK1IP1 (PDZK1 interacting protein 1)
- SERPINE2 (serpin family E member 2)
- BCL11A (BCL11 transcription factor A)
- AKR1B10 (aldo-keto reductase family 1 member B10)
- GULP1 (GULP PTB domain containing engulfment adaptor 1)
- ZBTB18 (zinc finger and BTB domain containing 18)
- OSBPL10 (oxysterol binding protein like 10)
- GLRX (glutaredoxin)
- VDAC1 (voltage dependent anion channel 1)
- HSPB1 (heat shock protein family B (small) member 1)
- NIPSNAP1 (nipsnap homolog 1)
- CD24 (CD24 molecule)
- MLPH (melanophilin)
- CITED2 (Cbp/p300 interacting transactivator with ED-rich tail 2)
- PAPSS2 (3'-phosphoadenosine 5'-phosphosulfate synthase 2)
- LAMP5 (lysosome associated membrane protein 5)
- FAM114A1 (family with sequence similarity 114 member A1)
- GPRC5B (G protein-coupled receptor class C group 5 member B)

Down-regulated or lower (30):
ADM, AQP3, CBFB, CCND2, CTPS1, DCTD, FASN, FGFR3, FKBP11, GNAS, HCAR3, HSPD1, ID1, IPO5, KRT18, LDHB, MECOM, NAP1L1, NELL2, NIBAN1, NR2F2, PCSK6, PSIP1, SIK1, SLC25A6,
SORBS2, ST7, TRIM29, XIST, ZNF512B

Gene set: LJP008 HT29 24H-belinostat-0.12
